# Teratospermia UMLS CUI-C0919628 human GSE6968 sample 954

Organism: Homo sapiens
Source: Enrichr library Disease Perturbations from GEO
Set type: genes differentially expressed in disease samples or models against controls
Resource: http://www.ncbi.nlm.nih.gov/geo/

Up-regulated or higher (324):
BBX, DNAAF6, FRMD8, AHR, SLC66A2, GSG1L, ZNF492, NPIPA1, ZNF91, GPD2, ATG10, PSTPIP1, LYRM7, FAABTP, NKX3-1, MRC2, ZMAT3, TPPP3, SGTA, NDUFC2, VCF1, SYAP1, INIP, C5orf24, FOXJ1,
CCDC9, MRPL37, REG3A, EEF1D, SIPA1L3, PRR30, ANKLE1, TCF7, ETV2, ZMYND15, ZNF665, RCAN1, B4GALT7, SUV39H2, NWD1, TTF2, SLC6A16, IFT88, ZRANB1, KLF11, MYO1E, CLDN5, MIGA1, TADA3, ZNF331,
CDC20, MIER3, ZBED8L, SMARCE1, ZNF136, NXPE2, CHRNA5, JUND, ALKBH5, BLZF1, CEP135, GOLGA2, KBTBD6, SCN11A, CEP19, MSRB3, DDT, VAMP8, FCF1, VSIG1, CKB, ZNF14, ISG20L2, KLHL10, B4GALT2,
KIF1C, ZG16B, TUBGCP4, ARSG, PBOV1, SLC67A1, CITED4, HHIPL2, NDUFA9, IRGQ, DNAJC5G, ZNF454, ZNF33A, HNRNPU, SORD, PDLIM5, CREB3, TUBA4B, NUBPL, CLK3, RSU1, ADIRF, CLCN7, RAB13, TLCD3B,
NDRG1, ZNF786, EPHA5, PRM2, UBE2D2, ATP5MC1, RETREG3, SWSAP1, DYNC2I1, EXOSC2, MSH3, ISLR2, EXO5, XRCC2, ARHGEF4, SLC7A11, N4BP2, TUBA1B, ZNF207, FAM217B, COX4I1, TMBIM4, GCC1, SDF2L1, DMC1,
STON1, MYH9, XPNPEP3, ZNF358, BMS1, LYPLA1, SF3B5, H2BC12, ZNF549, FBXL22, METTL21A, SYDE2, INKA2, HNRNPA0, LLPH, TXNDC2, EMD, SLC6A13, MYH7B, SEC24C, HLA-DRB5, TMEM17, CES1, AGBL4, HSPA1L,
SLC26A4, VKORC1, LRRFIP1, TXN2, ZNF784, UBQLN3, DNAJB2, MORC2, ARSK, CSRNP1, TSSK2, ANKRD44, ERAP2, FUS, GP2, GINS1, TUBB3, MIEF1, ZNF430, PNPLA8, OLIG3, UBXN8, FAM187B, PPDPF, DIP2B,
VCX, ITGA10, ZNF652, EEF1G, SPHK2, GNL3L, LRRC74BNL, SMG1, CTXN1, RGPD4, PKP3, PICK1, TUBB2B, OLAH, FAM120B, RPS21, ALKBH3, ELMOD3, SHCBP1, NTAN1, DUSP19, ZNF667, ARHGAP35, CHMP1A, FZD9,
ZNF428, RBM14, TPPP2, APOBEC3A, KLHL25, RPS4X, GPATCH3, TEAD2, TP53BP1, RPS14, NMNAT1, FKBP14, FUT6, GANAB, ZNF417, CRB2, GNPNAT1, XIAP, DYNLL2, OVOL2, YPEL4, ANKRD9, ACTRT2, TBC1D22A, SNF8,
IL18, SYNJ1, WDR82, TMEM267, GJC2, ALPP, SAMD13, CSNK1D, TUBA4A, ODF1, RDM1, ITCH, ACTL7B, CDC42EP5, FIS1, PRRX2, CARM1, GFOD2, MLLT1, ATP6V0C, PIN1, CMKLR2, SRSF2, SERPINB6, ZNF623,
HSD17B7, ZNF683, COL9A3, SPATA31D1, ASB12, LMBR1L, CREB1, SLFN13, CLMN, CXXC1, KCNH6, TCEA2, GPR18, RNF181, TNFAIP2, CSAD, CIDEA, FCAR, DBF4, TEP1, PDLIM1, STK36, FBXO34, CCDC124, RAD51B,
CCL1, HNRNPA3, QSOX1, FAM53C, RBM4, C2orf15, NFAT5, TRIM58, RPL39, AIRE, MCM8, NASP, NT5C2, MRTFA, KLHL28, MBLAC1, LASP1, SLC44A4, VPS37B, TRMT112, RAB40C, PPM1M, MAGEB10, RPL41, FAM47A,
PSMD13, TRIM74, MFGE8, MRTO4, SEMA3E, MAPK3, TSLIG3B, ECH1, GPR155, MRPL57, ZFC3H1, CLDND2, GOLGA8A, KRT15, NDUFS6, FGF9, HAUS2, TMEM139, SCIN, DBI, AP2S1, MMS19, RABGAP1, SLN

Down-regulated or lower (276):
NDEL1, OPTN, CIB1, SEC11A, SUGP2, HOOK1, DCAF6, HSPA4L, CRISP2, HGS, ACAT1, DAD1, WAC, PDZD8, PEBP1, TSSK1B, TSSK6, SLFNL1, ATP6V1C1, KATNA1, NPRL2, TMEM38B, GABPB2, NUBP2, ARHGDIB,
CCDC92, EIF2B4, MAD2L2, ABCC3, EFCAB14, NAP1L4, GARS1, LMF2, PAQR9, MSTO1, PHF10, MTCH1, PARD6A, GNAI2, COX7C, HMGB4, AKAP17A, CCDC136, CCDC126, AVPI1, STK38, GAB2, DYNC2I2, MAP1LC3A, GALNTL5,
SCAP, SLC25A10, CMC2, MRPL28, CYB5D1, BTBD6, UBTD2, ATF5, GPC2, NDUFS8, OSBP2, PAQR7, CYP4A11, FOSB, TMED3, RPS6KC1, AGPAT2, MUS81, LHX2, MRPL12, CSDE1, CD81, LRRC27, ATP1B3, ALKBH7,
SPEM2, IL17D, HSFY2, VDAC3, SMCP, SRP54, KLK9, BSCL2, ANAPC11, WSCD1, CLPX, LYPD4, MOSPD3, ZDHHC23, GABARAP, CPSF2, SAG, TBC1D21, ATP5PO, MRFAP1, OR2H1, PSMC1, AZIN2, TMEM31, SYNCRIP,
CDK2AP1, FAM241B, TCP11, MORN3, MALSU1, DPM1, TSPAN1, HDAC11, SNX27, IBA57, LELP1, RHEB, AKT1S1, TRAPPC2L, GSTO1, PIP5K1C, C11orf68, MICOS13, PNMA1, UBXN6, FBXL20, HLA-DPB1, ASGR1, HDLBP, UBE2R2,
PPM1G, ODF2, STX8, HNRNPH1, ADO, KMO, PTH1R, SMPD2, ZNF213, NDUFS7, CUL1, AP3S1, ATOH8, ELOF1, WRN, MFAP3L, EXOSC3, OARD1, ATP1A3, MRPS18B, PSMD6, ACSS1, PRM1, TENT5C, REEP6,
COX8C, RSPH14, CCT6B, RAB1A, RIMBP3C, CABYR, TMCO2, DDA1, MAST4, SARAF, HABP4, NGLY1, PTOV1, SEPTIN5, OXR1, FCGBP, TNP2, PCYT2, BUD23, CARS2, SLC1A5, S100A10, MPC2, ATPAF1, CTSF,
IL13RA2, LRFN4, PCSK4, CAMP, PLBD2, CRIP2, RTP5, CIMAP1D, MYL6B, RSRC2, DGCR6L, DHDDS, ZBTB44, EML4, ZFAND4, WASF1, CARHSP1, SRSF5, CBLN1, DCUN1D1, HERC5, MEST, PROCA1, GORASP2, GINM1,
TYSND1, CUTA, FMC1, ADAD2, CUL4B, TAF10, TUFM, CCDC91, SPRR2C, SLC25A39, MS4A5, EIF4G3, GMFG, UBAC1, CMTM2, KLC3, PIAS4, LTAP1, SH3GL3, ACTB, PTDSS2, TUBB4B, ESRP2, RAB3IP, ITPKA,
DPP3, SLC39A13, BSN, USP22, CCDC7, UBA52, MAT2A, LSM14A, CLDN6, ODC1, EML2, SPATA31H1, GCNT3, ZFP91, SAC3D1, SIL1, MED30, U2AF1, ACSBG2, ENO1, ZMYND10, RAB35, LOC613037, SACK1F, ARL4A,
LYL1, VRK3, C20orf144, OAZ1, LRRC23, NDUFA13, CCDC187, SPCS1, SLC30A3, C3orf22, SRSF1, GARIN6, WDR54, MKRN1, TBL2, SKP1, KIAA0930, SLC2A8, TMEM183A, CELF5, TNP1, CERS1, NRM, MAP2K2, GLT1D1,
SCP2D1

Study: GSE6968
